SARS-CoV MA15_Day1_None_GSE49262
Homo sapiens, Harmonizome dataset GEO Signatures of Differentially Expressed Genes for Viral Infections

Study: GSE49262
Link: http://www.ncbi.nlm.nih.gov/geo/query/acc.cgi?acc=GSE49262
Set type: virus perturbation
Association: gene-virus associations by differential expression of gene following viral infection
Measurement: gene expression by microarray

Increased expression (300):
MYD88, GADD45G, CLEC6A, EIF3A, ETF1, H2BC18, FAM241A, SENP5, PCDH10, ISOC1, TDRD7, SAG, IFITM2, RAB20, CSF1, TNFAIP3, EFL1, NADK, GLS, TNIP3, RNF111, CHD1, GSDME, RASSF6, ADGRB3,
CYP1B1, ABHD15, SLFNL1, EFR3A, TLR2, ELF1, RASL10B, KCNJ4, HSD17B13, IL18R1, IBA57, ADAMTS6, MARCHF5, RTP4, AKAP4, AIPL1, DENND1B, BMP2K, SDR16C5, COL25A1, MUC13, HIPK2, ELP5, SOCS3, VMP1,
CDH18, OTX2, BCL2L10, CHRNA3, DISC1, HS3ST5, MARVELD3, NPAS2, OR52R1, CTPS1, PEAR1, GCM2, FNDC3B, SERPINA10, NTS, SLC3A2, BIRC3, GRID2, CSF3, CPNE8, EDAR, ARHGAP26, MRGPRX3, HTR1F, GSDMD,
GEM, EN1, MED7, GMPS, PTPN14, COP1, HIGD1C, PIGN, ACHE, GNB4, BTG1, YY2, CCDC57, SNCB, EIF1AX, CNR1, CDK12, RNF19B, ZNF507, AKR1B10, DIS3, RAB3B, CUZD1, FBXL5, PTX3,
APOM, PUS7L, CLCA4, FAM3B, MFSD2B, GFPT2, TNFSF13B, CD47, CNTNAP2, DSC2, ZC3H7A, CECR2, FGF8, NOX1, DNHD1, ZUP1, DOCK10, PPARGC1A, ADGRG7, NNMT, GLRA3, EPC1, SYCP2, PRAM1, NLRC3,
PDE6C, PEG10, C2CD4C, WHAMM, NFKBIA, ASXL3, SLPI, PP2D1, RHOC, NPAS3, PRSS57, MGAT4A, MYH9, CHKA, PIM1, BRPF3, STPG4, FBXO39, SPTLC2, CDKN2D, RNF122, USP15, LRRK2, ABTB3, DNTTIP2,
FAM193A, DCAF10, EPS8, TRPS1, SATL1, TEX13A, OPALIN, WARS2, EPHA2, NUFIP1, TNFSF18, HOXB9, KCNF1, MBD1, JUN, FEM1B, CASP4, S100A4, TIMD4, NUP210L, RALGDS, BEND3, XBP1, EMX2, C6orf141,
KLF6, SH2D4B, WFIKKN2, CHRNB3, MED1, DEFB119, SMAD1, INO80, TSPAN10, RHOU, IFIT1B, RGS16, GGPS1, GDPD5, PTTG1, FGF23, PIM3, GFAP, VWA2, PLBD1, CH25H, CHRNA5, TRIM6-TRIM34, STARD5, ARTN,
PPP1R3D, GLOD5, BAAT, TAC1, PKIB, RIOK2, ONECUT1, RAB8B, RASGEF1B, CIAPIN1, HBZ, MEI4, BPIFC, IFIT3, GNA13, SLC6A14, ZNHIT6, EIF5B, SALL3, SEC23IP, CD84, FUT4, PFKP, BIRC2, JUNB,
SLCO6A1, NSMAF, FAM110D, GRM3, CABS1, MORC1, AGFG1, MITD1, HAS3, MBL2, CD300C, TMEM37, CXCL2, METTL22, RANBP3, OXSR1, IMPG2, ZNF598, HECW1, DHRS9, XRN2, SURF4, AQP9, ITIH1, TNFRSF10A,
LGALS1, MRTO4, CHUK, PTPN1, PIP5K1B, ZFHX2, CXCR2, BCL3, SMG7, LY75, CACHD1, LNX2, S100A10, PSME2, FABP2, SP8, CCL20, RNF149, ARPP21, LIMA1, GADD45B, CPEB3, EIF2A, DTNBP1, NINJ2,
CYB5R2, CTSS, EGR1, ZSWIM2, GCH1, MAP3K13, SAMD4A, PTGER1, ENC1, WDR86, GTF2F2, FOSB, CNTF, PTPRO, PDK4, PTPRE, TFAP2C, CTU2, GLDN, ARL4C, LRFN5, SULT6B1, COL19A1, NR2E3, ST7

Decreased expression (300):
DNAAF1, ENDOV, AIFM1, KAT14, TIMCC, TTL, PNPLA6, CTBP1, NFS1, HOXD8, LIN52, KLC1, MRPL36, QPCT, THAP4, RP1, ASB15, PIGS, MECOM, SAR1B, INPP5A, CHMP1B, TEX2, GABRA6, POLR2B,
MAGEE1, ADCK5, CBX1, ZNF322, CCNDBP1, DCTN2, REC8, BPNT1, SLC1A4, ASRGL1, ZNF287, SEC31B, HPGDS, ARHGEF11, PACS1, PURB, CREB3L2, AP2A2, C11orf87, KRTCAP2, RAB14, PTK2, PPP1CA, PNLIPRP1, ABHD3,
SERPINE2, ZDHHC6, EPS15, ZFP3, NUCB1, XRCC1, MAP3K4, PRPS2, GALM, TRIM37, ENTPD4, ANTXR1, ZNF613, SLC35A5, SLU7, PIGH, RXRA, SNRNP27, TBC1D4, CRIM1, GPS1, NAA35, NUDT3, IPO13, MYPOP,
MFN2, CLMB, ALAS1, PTDSS1, SLC16A12, DIABLO, PPP2R5E, CISD1, SMUG1, SNX27, ZNF282, TTC21B, OCRL, INPP5F, TRMT5, RAB34, MTA3, CTC1, SPMIP4, SRI, CROT, TKFC, TMEM135, RETREG2, MIB1,
NCAPD2, PGBD5, HLTF, TCF25, DNAAF2, RPL4, WIPI2, IFT140, TMEM9B, SLC35F3, ATP6V1F, SMC6, CNMD, PID1, SPNS1, MRPL50, BBS12, SLC35D1, RASSF7, CLVS1, MFHAS1, SCCPDH, EMC6, RALGAPB, CHEK2,
BCAP31, KLHL13, PIGQ, CDC42EP3, TSACC, GDI1, BCAS3, FUT8, PRKAG2, KIF1C, GPR108, DUSP19, FAM89B, PLAGL1, GTF2H2, CENPF, NDP, TFPI, CASTOR2, NDUFA3, KISS1R, ARHGAP12, AP1S2, WFDC1, TEX261,
RBBP7, SLC60A1, UBL4A, GPN3, MMEL1, PDZRN4, MGAT3, NUP160, RAP2A, VPS41, PDHA1, CDON, TTLL5, SIRAL1, DHRS13, TRRAP, MRPS9, SMARCD2, NR2F2, SLC30A2, THAP11, POLR3G, BEND4, EGLN1, GABARAP,
OGG1, ZKSCAN1, ATXN2, SUCLA2, SENP8, ASH2L, ZNF518A, AAGAB, NGLY1, FRS2, SEC63, FERRY3, ANAPC2, IK, ZIC2, GEMIN8, ANKS3, LPAR3, YBX1, POLK, RFXAP, RTTN, CEP76, GRAMD1B, VAPB,
RSF1, ATP2C1, AGFG2, STARD6, AGBL2, EXTL1, HSBP1L1, OS9, SEPTIN2, SPICE1, NDE1, NKAP, SLC16A7, ZMYM5, TMEM50B, ACP3, OXR1, NDUFS1, FAM178B, ATAD2, GPD2, SLC25A10, H2AC16, ABCD2, ANKRD12,
ARHGAP10, GNAS, RAB2B, GBA2, SLC31A1, SLC2A10, RHOQ, CCDC32, ACAT2, GFRA1, RPP25, FRMD6, CDC20, PRPF8, PDGFRL, CCDC92, TXNL1, NPTX2, TBATA, CLASP2, TOM1L1, GLG1, TNS3, DENND2C, UGT8,
AKR1A1, G2E3, RUSC2, CDC42EP1, NUDCD3, SEL1L, CRISPLD1, ARHGEF15, C2CD2, ANKRD27, TUBGCP2, ASB8, GPR155, ZNF629, STXBP4, SNX3, OPCML, FNBP1, EMB, DVL2, PEA15, CHCHD2, AGPAT5, PSPH, SCMH1,
KIFC3, ING2, DACH1, DERL2, YPEL4, LIX1, SHISA9, SGF29, KIF1A, RPN2, MED22, SV2A, SNX1, FADD, POLA1, ZFP41, GAA, ZNF169, ZBTB26, BMP8A, TIGD4, IQGAP3, DEGS2, SEMA3B, TBL2
